Organism: Rattus norvegicus
Source: Enrichr library TG GATES 2020
Set type: genes differentially expressed in rat or human cells and tissues after a compound
Resource: https://toxico.nibiohn.go.jp/english/

Genes (555):
Zfp532, Mtf2, Ncdn, Stk4, Gabarapl1, Terf2ip, Sipa1l2, Gimap4, Usp39, Gsk3b, Inhbc, Pgp, Lmo4, Snap23, Stk24, Rxylt1, Spast, Hrk, Rhpn2, LOC102550606, Gde1, Ino80c, Arhgap39, Pikfyve, Pprc1,
Pgam5, Gck, Lyst, Baz1a, Det1, Gnl3, Ctr9, Fnbp4, Rictor, Tsr1, Egln3, Slc25a25, Cyp4a1, Mtrf1l, Slc22a5, Samd8, Tspyl4, Nr1h3, Tmem50b, TIC1, Tfec, Rrp7a, Akt1s1, Gtpbp4, Tent4b,
Pigu, Gpsm2, Lsm11, Lrp12, Avpr1a, Kctd6, Chd1, Lto1, Prpf4b, Tdp2, Urb2, Unc93b1, Raph1, Ehmt1, Tfb1m, Polr2g, Rfwd3, Mest, Zbtb34, Usp6nl, Ccdc86, Cbll1, Lyplal1, SUPT16, Tmem41a,
Smn1, Strn, Pced1b, LOC100912151, Ttc9c, Chka, Pycard, Riox1, Sec16b, Phf8, Fabp4, Ocln, S100a9, Cyp4a3, Impact, Zfas1, Otud6b, Ppme1, Hps6, Nip7, Asf1a, Ccnl2, LOC100910424, Tpm3, Ipp,
Atg16l1, Donson, Pcdh18, Eri2, Mybl1, Nolc1, Homer1, Ttpal, Inpp4a, Wdr43, Ulk1, Cpt2, Hs2st1, Cavin2, Pgghg, Tprn, C1h11orf24, Rnf138, Tp53rkb, Wipf1, Pla2g15, Yeats2, Otud1, Urad, Klf6,
Srek1, Rad17, C1h9orf40, B4galnt1, Coro1a, Nup35, Amot, Mindy2, Map4k1, Tgif1, Ttbk2, Tsc22d2, Ppm1g, Eml4, Cebpz, LOC102549726, Fnip1, Ech1, Trim14, Zfp622, Atxn1l, Epc1, Mex3d, Arfgap3, Ctcf,
Mtmr7, Ccnd1, Mphosph8, Fbxw7, Uspl1, Togaram1, Rab11fip5, Ctla2a, Smc5, Trip10, Dusp7, Gopc, Bmf, Tmem39b, Nceh1, Pnisr, Cds1, Crym, Vps37a, Snx11, Mex3c, Cnksr3, Ciao2b, Ptprc, Simc1,
Ahctf1, Vhl, Kdm5a, Pmepa1, Mef2d, Zfp787, Crat, Rell1, Cinp, Hmgn3, S1pr1, Fkrp, Mdfic, Bmp2k, Ppp2r2d, Fgfr1op2, Frmd6, LOC100912622, Ubxn8, Tex30, Slc25a33, Usp1, Tfpt, Wdr12, Mrpl49,
Zfp568, Esf1, Foxa1, Ing1, C12h12orf76, Cenpl, Vcpip1, Brix1, Osgin2, LOC100912002, Zfp61, Vps26c, Cirbp, Phlda3, Tnfsf12, Fam117a, Ints14, Nlk, Tifa, Serpinb9, Hdip1, Gar1, Tbc1d9, Mphosph10, Rtn4rl1,
Angptl4, Mllt6, Sik2, Riok2, Atxn3, Sqle, Rilpl1, Polr3g, Psat1, Atosa, Cables1, Rab30, Brwd3, Ap1ar, Trim27, Peli2, Pdk4, Oxsm, Rasl10a, Wdr75, Magohb, Pimreg, Rbmxl1, Rnaseh2b, Nsd3,
Pcgf6, Rsbn1, Ubr7, Phf6, Katna1, Kat6b, Tardbp, Dipk2a, Arid4a, Marcks, Acox2, Sgms1, Cdc14a, Hcfc1, Krr1, Cep76, Rnf41, Mettl15, Slc35f6, Elk3, Eif2ak3, Krt79, RT1-Da, C9orf72, Tusc2,
Mlh3, Tfap4, Wdr3, Lamtor3, Nr1i3, Cyp4b1, Fancl, Pigm, Ift74, Cep104, Ccne2, Ubd, Pex11a, Pla2g4a, Sephs1, Kras, Epha4, Atp6v1a, Osbpl11, Samd4b, Hspa1a, Zeb2, Rnf20, Apaf1, Prdm10,
Senp2, Ifgga2l1, Arhgap6, Nup210, C2cd2l, Smc4, Slc35e1, Alas1, Trdmt1, Tmx4, Pip4p2, Them4, Rbm38, Usp10, LOC102554026, Ostm1, Clec4a3, Alkbh1, Fbxo30, Ift57, Apbb3, Ptpn4, Arhgap17, Polr2d, Ankhd1,
Josd1, Prr3, Chrac1, Btg3, Eepd1, Ube2g2, Cdk2, Tbpl1, Tyw1, Noa1, Eva1b, Rcor3, Katnbl1, Ppil4, Rcor1, Urb1, Pdzd8, LOC102550246, Fbxo45, Eif1b, Mturn, Pth1r, Dtwd1, Puf60, Fam135a,
Sema4g, Ccdc137, Apex1, Arid4b, Usp37, Acot4, Limk2, G6pc2, Utp4, Tnfrsf12a, Rdh14, Atf7ip, Gpr137b, Exoc5, Cry1, Ddx28, Fkbpl, Ro60, Macir, L3mbtl3, Btg2, Rnf125, Naa40, Lrrfip1, Acot2,
Zmat1, Dffa, Gtpbp3, Prkaa1, Ripk2, Gimap5, Ufl1, Phf13, Ptpn18, Tmcc3, Pdpk1, Ctdp1, Kti12, Ctdspl, Zc2hc1a, Cd163, Utp3, Tkfc, Aftph, Eaf1, Dact2, Crybg2, Rhof, Zfp598, Cdyl,
Polr1e, Zfp830, Mettl8, Tor1aip1, Wdr44, Eci1, C2h4orf46, Otud4, Ptprs, Slc16a6, Ankrd10, Rilpl2, Polg2, Cnot12, Emc6, Bfar, Hectd2, Zfhx4, Ppm1k, Shpk, Aldh1a3, Ppan, Dph6, Tasor2, S100pbp,
Rbm17, Dpy19l3, Hspa14, Pkdcc, Tmem64, Slc22a23, Phf21a, Cdk8, Pfkl, Cks2, Naa30, Pdp1, Rhobtb1, NAIP3, Ndufaf4, Trim47, Paxbp1, Dusp1, Sart3, Slc25a42, Stimate, Rrs1, Klf11, Rev3l, Ddx52,
Nufip2, Akirin1, Tubb5, Edrf1, Cd74, Rasd1, Tox4, Ift54, Nfil3, Aifm2, Rnmt, Sirt7, Npat, Trim32, Cep70, Fam216a, Zfp664, Txlng, Lmo7, Evi2b, H6pd, Akap1, Gtf3c4, Znhit3, Wasf1,
Tmem17, Odf2, Rnps1, LOC100909675, Ccdc28a, Noc2l, Dguok, Ngdn, Gypc, Slc1a4, Timm9, Tgs1, Pgs1, Paxip1, Rbm34, Nfkbib, Rbm39, Tex10, Pelo, Ing2, Adarb1, Mid1ip1, Nasp, Epn2, Gpd2,
Hdac1, Rhob, Mt2, Ciapin1, E2f5, Pamr1, Brd9, Rora, Nop58, Hcfc2, Gtf2h1, Hspbap1, Stk17b, Sin3a, Pus3, Onecut2, Tcerg1, Chmp3, Camsap2, Nol8, Pak1ip1, Fam171a1, Stk40, Avpi1, Arl13b,
Rpa2, Polr1f, Tceal9, Fgd5, Rngtt, LOC102555635, Tor3a, Cisd2, Acot1, Nopchap1, Kmt5b, Ubn1, Rbm48, Utp25, Cptp, Abcc9, Tm2d3, Rnf217, Znrf3, Tmed4, Slfn5, Mad2l1bp, Actr6, Siral1, Pafah1b1,
Map7d1, Xpo1, LOC102546784, Polr2c, Slc6a9

Set: 3hr valproic acid
